Genes Changed In OPCs Of R6/2 Vs WT PMID32681824
Homo sapiens, Enrichr library HDSigDB Human 2021

Study: PMID:32681824
Set type: gene signatures collected for Huntington's disease research
Resource: https://www.hdinhd.org/

Genes (112):
ABHD2, ABTB2, ADGRB3, AKAP6, AKT3, ANK3, ANKRD11, ANKS1B, APOE, ARHGAP31, ARSB, ASIC2, ASTN1, ATP1B1, ATP2B1, BACH2, BCAS1, CACNA2D3, CADM2, CD81, CD9, CDH18, CDH20, CHST9, CKB,
CNTN6, CNTNAP2, CRLF3, CSMD1, CSPG5, CST3, CTNNA2, DCC, DLG2, DMD, DNM2, DNM3, DOCK10, DPP6, DSCAM, DSCAML1, EDNRB, ELMO1, EMID1, EPN2, ERBB4, FRMPD4, FRY, GPC5, GPM6B,
GPR37L1, GRIA1, GRM7, HIP1, HSPA8, IL1RAPL1, KCND2, KCNQ3, KCNQ5, KHDRBS2, KIF13A, KLF12, LHFPL3, LRP1B, LRRC4C, LRRTM4, LSAMP, MAGI2, MID1, MYT1, NKAIN2, NLGN1, NPAS3, NRG1, NRXN2,
NTM, NXPH1, OPCML, PCDH15, PCDH7, PCDH9, PCP4, PDE10A, PDGFRA, PENK, PID1, PLCB1, PLPPR1, PPIB, PPP2R2B, PPP3CA, PRKCA, PRKD1, PTN, PTPRZ1, RGS9, ROBO1, RTN1, SAMD12, SEMA5A,
SERPINE2, SGCD, SGCZ, SPAG5, SRGAP3, TENM2, THSD7A, TMEM108, TTR, UNC5C, VCAN, ZBTB20
